Organism: Homo sapiens
Source: Enrichr library LINCS L1000 Chem Pert Consensus Sigs
Set type: genes differentially expressed after treatment with a drug or compound
Resource: https://maayanlab.cloud/sigcom-lincs/#/Download

Up-regulated or higher (244):
HAS2, AKR1C3, NTS, PLK1, COG2, EDN1, SC5D, WSB2, OBSL1, FBXO9, AOC1, PAK1, OIP5, TNFRSF1B, ANP32B, TPSAB1, CDH11, MGP, MXRA7, CD247, IFRD2, CD9, TRIP13, CRYAB, VWF,
DYNLL1, RHOB, EGR2, IL7R, HSPB8, RASGRP1, PDZK1IP1, IL1R1, RRP12, GZMB, GRB14, SYNE1, SELL, POLR2I, TMEM185B, TARP, IGFBP5, SERPINB2, FAM216A, MAP4K4, ANXA1, TPSB2, ABLIM1, COMP, PXDC1,
PYROXD1, ERH, KCNE4, SFTPA2, SIRT3, STUB1, MRPL58, C7, PLXNA2, DNAJA3, NKX3-1, KRT18, PNMA2, PEA15, FCER1A, AQP3, MEOX1, SH3TC1, CPA3, ADAMTS1, IL13RA2, NRN1, ACTC1, ZBTB18, MDK,
GPC3, GTF3A, HOXC6, HOPX, BAG2, ACP5, PTGIS, NR4A1, CSRP2, G0S2, NGRN, GUCY1A1, MCUR1, CAPN2, CYCS, DPP4, NUSAP1, S100A12, ETS1, PRKCH, DDHD2, HPRT1, BGN, FGG, LYPD1,
TGM3, CDC45, FAR2, UPP1, FLNB, GNLY, SNAPC5, ARHGAP1, CD8A, PIN1, CHST2, HDDC2, HES1, ATP6V1D, ZNF672, SLC7A11, PDE1A, KRAS, MRFAP1L1, ZNF165, LRRC17, ELN, CRISP3, COL14A1, SRC,
KRT16, GPR37, HAX1, SLC27A3, RHOBTB3, CTBP1, GAB2, CHEK1, RCAN2, IDO1, AAGAB, UBR7, HIGD1A, CAPN15, TUBB2A, CILP, CD36, USP7, ODC1, PI3, GATA6, APOA1, FST, BIN1, NPR1,
KLK11, PITX2, S100A10, HLA-DPB1, GUCY1B1, DCPS, MN1, IDH2, PLBD1, CALB1, STAT4, TOMM34, CAP2, GATM, S100A7, CST7, ANK2, FOSB, PNMA1, SUV39H1, IGLL1, AGT, MICAL2, EGR3, ATF3,
UCK2, LPL, FGFR3, DNTT, SRSF7, SPINK1, THY1, GGPS1, PPP1R3C, COL5A2, TACSTD2, QKI, TIMM8B, E2F2, GPR171, CSF2RA, LGALS3, TM4SF1, PDZK1, PCSK6, S100A6, AKR1C2, TMC5, LMCD1, CD52,
UAP1, PTGS2, TSPAN8, SLC3A1, CDC20, CASP3, COBLL1, SIM2, CPB1, MFAP4, PDZRN3, PDLIM3, THBS4, GZMA, S100P, PLS3, SPON1, NCOA1, NMI, KLK13, SLC19A2, AGR2, CD1E, GEM, RBM34,
HOXB2, CRCT1, HPN, NMU, NEDD4, TCF21, SPARCL1, NOTCH3, CETN3, LAMP3, TPD52L1, CPVL, PDGFC, NPY1R, PCDH17, GOLT1B, CFB, ERGIC2, CTSO

Down-regulated or lower (248):
TESC GOLGA8A ITGB4 INSIG1 MKNK2 ARHGEF40 TSPAN4 SCPEP1 RCBTB2 PLAU C3AR1 ADGRG6 MFSD1 CCDC86 USP48 PFDN4 ABCD3 FOXJ3 PGAM1 UBE4B NEBL CNOT4 KCNN2 SAT1 GNAZ
PIH1D1 CD37 AHCYL2 PLA2G2A LTBP2 C1QA MAOA MT1H TLR2 PTN PAMR1 SCAF4 KIF14 PLOD1 MT1HL1 ZNF267 SLC39A14 TFRC SOD2 HMGA1 FBXO11 IPO13 TRIM22 KDM5D TNFSF10
SLC30A1 ALDH1L1 CTSK EYA2 LXN THSD7A CLCA1 SPATS2 EAF2 GLA PRKACB DDX3Y STX12 FAM13B CHN1 IFT81 MT1M CXCL8 IER5 LGR4 BEX3 GABRP TKTL1 FCHO1 FXR1
ORC1 PXDN DUSP2 MT1G TMT1A SWAP70 RUNX3 MT1E KRT13 OXTR RSRP1 WFDC2 FTH1 PELI1 GLT8D2 PLEKHM1 CYP4B1 PAX5 TNKS HDAC1 DBN1 DST MT2A PUM1 TCN1
FCGBP DOCK2 CSNK1E XPO7 LPAR6 AKR1A1 PLA2G4A KRT19 PGD RNASE2 KRT7 ELANE PRG2 ZCCHC2 HCLS1 ANXA10 MAGEA3 BAX CLP1 ANKRD28 GCH1 CYB5R2 WIF1 AKR1B1 LSM5
IDH1 CTSB GRN IGF2BP3 CXADR DIPK1A VAT1 KRT81 AIM2 SF3B2 TCF7L2 COL4A5 CDC42EP3 OSR2 SETD5 PRSS12 SDC3 LAPTM5 CHP1 HSPA1A PRAME CD163 PERP VSIG4 ZC3HAV1
FADS2 UBE2J1 MTCL1 DENND3 SGK1 CD14 IKBKE OLFM4 CXCL6 CYBB MUC4 SLC15A2 CDK19 POU2AF1 TP63 UGT2B17 EIF1AY RLF DHRS1 RTN3 CFD ID1 PNISR MT1F SLC39A8
WASHC4 SPINK4 PIK3CA IFT57 UGT2B15 PHTF2 NT5E ARF3 TBX3 PRTN3 CD40 OXA1L GOLGA8H EFNA5 STK10 RGCC PTCH1 ATP1B2 CAV1 SRGN ACSL1 FAM13A PTGER4 SLC2A5 ALOX5
HCK C1QB JCHAIN CD44 PAK3 CPOX MME ALDOC TRIT1 EDN3 PRPH GCLM MBOAT7 SLC1A1 BASP1 EPS8 GNPTAB SRPX MT1X MPPED2 TNFRSF17 MICB SLC22A1 CYP3A5 ZBTB16
LTA4H CDK2 ENO2 EIF5 ISOC1 TIMP4 USP6NL TMEM243 TRIM2 DSE MARCO CAMK2N1 B4GALT5 RUFY2 KRT15 TKT LRP4 YTHDF1 MARCKS CHI3L1 PRL SOX10 MLPH

Set: Orthothymotinic-Acid
